# Brain adult reported phenotype published, PMC5799221 (Table1)

Organism: Homo sapiens
Source: Enrichr library Table Mining of CRISPR Studies
Set type: hits from tables of published CRISPR screens

Genes (9):
- TET1 (tet methylcytosine dioxygenase 1)
- MBD2 (methyl-CpG binding domain protein 2)
- MECP2 (methyl-CpG binding protein 2)
- GADD45B (growth arrest and DNA damage inducible beta)
- UHRF1 (ubiquitin like with PHD and ring finger domains 1)
- DNMT3A (DNA methyltransferase 3 alpha)
- MBD1 (methyl-CpG binding domain protein 1)
- DNMT1 (DNA methyltransferase 1)
- DNMT3B (DNA methyltransferase 3 beta)

Study: PMC5799221
